Gene list: Sulfinpyrazone
Species: Homo sapiens
Database: Enrichr library LINCS L1000 Chem Pert Consensus Sigs
Set type: genes differentially expressed after treatment with a drug or compound
Resource: https://maayanlab.cloud/sigcom-lincs/#/Download

Up-regulated or higher (247):
CLIP2, PGAM1, SLC20A1, SPHK1, SMARCA1, EFNB2, BGN, ADIRF, FUT8, S100B, KCTD12, ADORA2B, CBR3, ENPP2, OGN, TGFBR2, CKB, PDZRN3, NR2F1, SNX7, EHD3, IGFBP4, PTPRE, DLK1, TOMM34,
FA2H, ZFP36L1, FLRT3, REN, AK4, PITPNB, CALCA, EPHX1, SOX9, RGS5, TES, MAOB, SPARC, CDC20, EPN2, ZW10, ACAT1, SFTPB, RAP2A, EVI2A, KLHL21, ARMCX2, SMURF2, TRHDE, HMGCS2,
KIF1A, ZIC1, AMPH, LMO4, OXA1L, NDNF, LGALS3, SLC6A8, APEX1, EGLN3, IL6ST, MTUS1, AKR1C3, IL1R1, SLC26A2, SPARCL1, LAPTM5, PDGFD, YWHAH, FCGBP, GJA1, PXMP2, COL3A1, MAPRE2, TBX2,
SFPQ, TMT1A, HSD11B2, HLF, CX3CR1, GIPC2, VCAM1, SERPINF1, TUBB2B, OXR1, NRN1, C1QB, TIMP3, PEG3, CCK, CAVIN1, MGP, COXFA4L2, TOX3, CCND2, C1QA, TLR3, SPRY4, HEY1, NCAM1,
GSTA1, OSBPL1A, TMEM204, LAMB1, CYTL1, GASK1B, ANPEP, SIRT3, HGF, MPZL2, NCAN, RAPGEF4, PLSCR4, LRRC17, SH3TC1, LIMCH1, NPTX2, HSPA12A, ASRGL1, PLEKHB1, EIF5, RBBP7, IKZF1, GIMAP6, VEGFA,
SLC47A1, MBP, PROM1, PLLP, HDAC9, PLPP3, SCRG1, AOC1, CPE, EDNRB, CFI, B9D1, SETBP1, VPS35, NID2, RANBP1, GPC3, RGCC, PFKP, PARM1, EPAS1, EPS8, GMDS, RNASE6, PIN1,
IGFBP5, LPAR6, STS, CREB3L2, EIF5A, GDI2, TCTA, TUBB, SHB, PNMA1, NAP1L3, GRIA2, PAK1, GGA3, FRZB, NR3C2, SERPINI1, EDNRA, PLK1, PLS3, SRGN, SEMA5A, ASPA, ID1, A2M,
GATM, ZDHHC6, PMP2, CLDN10, THY1, SLIT2, AQP1, RBKS, ITPKB, FLT1, GSTT1, UGT2A3, WDR7, EFNA1, SELENOP, CNN3, PITX1, RCAN2, PID1, ATP8B1, XYLT1, ESM1, NID1, NUP85, DACH1,
PIGR, CD93, TCF4, ADORA3, ADGRF5, PRPSAP1, SOSTDC1, CX3CL1, SLC3A1, FGL2, MAF, MXRA5, SRSF3, PEX11A, PWP1, SERPINB6, GPM6B, RAB40B, ZBED8, HLA-DPB1, ENC1, CLTB, NEBL, RPIA, NUAK1,
ARHGDIB, BRD2, BLNK, WWP2, PFN2, CYP4B1, LDLRAD4, ATP6V1D, ALDH1A1, SLC17A6, ANGPT2, AFP, SCGB1A1, APOLD1, ARG2, IMPDH2, OLFM4, COPS7A, RPP40, MATN2, TRIP13, TSPAN8

Down-regulated or lower (248):
CRISPLD2, TNNT1, ZNF394, ZNF185, CD9, TSPYL5, LCK, CAV1, PPL, E2F2, SAT1, COX5B, AQP9, PGD, CHAC1, HSD17B6, ISG20, RYR1, QPRT, CDKN1C, S100A12, RTN2, ELOB, CALML5, SDC1,
MYL2, PSAP, LY6E, PRKAR2B, COCH, RBMS1, STOM, PDLIM3, PBX3, RAB5IF, ABCC1, NDUFA3, G0S2, IDH1, DNAJA3, CITED2, SERPINB3, SLC1A1, SCUBE2, IRS1, CHRNA3, ACTN2, SERINC1, SERPINB7, ASNS,
CCR7, FCN1, PIK3CA, DNAJC10, SOHLH2, PTGES, ITGB1BP1, IL32, LAMA3, GALNT7, POLR2J, ATP2B1, TNNC2, MAGEA3, C5AR1, CASP8, PLIN1, DSC3, ACSL1, NTS, IFI30, CHIC2, S100A8, FKBP11, IFI44L,
KDM5D, DHDDS, NMD3, ATF3, SPCS3, ALDH3A1, SQSTM1, ALOX5, SLCO3A1, FAM117A, IRF7, NSG1, DMXL2, MLPH, TNFAIP2, NAMPT, POLR1D, CD52, SLPI, EMP2, PNPLA2, HTATIP2, IL1RN, NPEPL1, CEBPB,
CD55, MAGEA6, TPD52, MYH2, CRCT1, ABCC4, MX1, SURF1, DHCR7, TYMP, SCGB2A2, BIRC3, PPBP, PILRB, HERPUD1, DHRS2, CDKN1A, ME2, SPRR2B, LAMB3, BASP1, SCD, ZDHHC11, IFI6, ACTC1,
ACTA1, TALDO1, OAS1, ALOX15B, LY6D, TSPAN4, LPL, AZGP1, ADIPOQ, SERPINB4, YBX3, MKNK2, PAGE4, ELANE, BTG3, NOP10, FXYD3, HERC6, SLC39A4, VLDLR, AMDHD2, CFD, BID, HERC5, CKM,
DHCR24, EMP3, FNDC3B, KRT7, SPRR1A, CST3, SORD, BCL2A1, IL7R, CLCA2, ATOX1, EPB41L4B, TRAM1, SOX11, LSM8, PSIP1, GGT1, S100A9, FADS1, CSTA, PERP, PKP1, IFI27, CSRP1, DNAJB1,
LYPD3, GALNT12, PSAT1, RNH1, ADM, ZMYM2, ISG15, DUSP5, PSMD2, EFEMP1, TP63, SNAP23, PDE10A, PFKM, TM7SF2, SINHCAF, JUNB, MAOA, MSMO1, PPP1R1A, PENK, CHI3L1, CXCL8, ACTG2, EIF1AY,
CLIC3, ITK, POLR2I, GSDME, KRT16, CYP2E1, TSC22D1, FLG, SLC67A1, COX6B1, IRS2, FBXW2, ADAM10, MAP7, ACOT9, FPGS, ATP6V1G1, NADK, PLAUR, VPS28, BCL11B, OAS3, HSD11B1, G6PD, S100A7,
GPSM3, CDK6, GPATCH8, TGM1, DNAJB9, NSDHL, SSR4, TUFT1, MMP9, INSIG1, TPD52L1, DES, GPRC5A, IL2RB, TARP, IGF2BP3, ADGRG2, CTSH, FABP4, WIF1, S100P, SLC7A11, IFITM1
